Organism: Homo sapiens
Source: Harmonizome dataset LINCS L1000 CMAP Signatures of Differentially Expressed Genes for Small Molecules
Set type: small molecule perturbation
Association: gene-small molecule associations by differential expression of gene following small molecule perturbation
Measurement: gene expression by L1000 assay

Increased expression (48):
1060P11.3, ACAT2, ADRB2, ALDOC, BEX3, CCL5, CD24, DENND2D, DHCR24, DHCR7, EBP, ERG28, ETNPPL, EVL, FDFT1, FDPS, FGFR3, FOLH1, FOLH1B, HMGCS1, IGFBP7, INSIG1, ITGA6, KCTD12, LDLR,
LGALS2, MAFB, MAGEA3, MAL, MAOA, MME, MSMB, MSMO1, NEBL, NEFL, NKG7, NUPR1, PLK2, PXDN, RCBTB2, RDH11, S100A10, SCD, SQLE, TARP, TJP2, TMT1A, TNFSF10

Decreased expression (24):
ALOX5AP, APOBEC3B, AREG, BTG3, CA2, CD200, COL4A5, CPE, CXCL14, CXCL8, ELANE, IL1R2, LTF, MTRR, NAMPT, NIBAN1, NQO1, NR3C1, NTRK2, PDE4B, PFKFB3, PROM1, TIAM1, UGDH

Gene set: BRD-K95435023_PHA-665752_A549_24_h_1.11_um
